Organism: Homo sapiens
Source: Harmonizome dataset Tahoe Therapeutics Tahoe 100M Perturbation Atlas
Set type: drug perturbation
Association: gene-drug perturbation associations by differential expression of gene following drug perturbation
Measurement: gene expression by RNA-seq

Increased expression (100):
HSP90AA1, DST, HSP90AB1, HSP90B1, PSD3, ENO1, CANX, EIF2AK2, KTN1, GBE1, TXNIP, RPS12, HSPA8, HDAC9, ZSWIM6, SP100, MACF1, BIRC3, EEF1A1, P4HB, PRELID2, LOC112694756, KCNMA1, HSPD1, PARP14,
LDHA, B2M, SOD2, CALR, PLK2, COL5A2, SQSTM1, PTMA, MYOF, PCBP2, BNIP3L, DNAJC5, ENO2, SET, PGK1, VCL, EEF2, CAPRIN2, ASPH, STAT1, TMSB4X, MYH9, PABPC1, CADM2, POFUT4,
TP63, ANGPTL4, APLP2, RNF213, CFLAR, ZDHHC14, OSBPL8, TTC3, NPAS2, NPM1, SPAG9, ERO1A, EIF4A2, EIF4G1, MGAT5, MB21D2, SYNE2, PLEKHA4, RPS6, P4HA1, FMNL2, SDC4, RPS18, FXR1, CNOT1,
SDCCAG8, PTP4A2, PDIA3, AEBP2, IFIT1, DYNC1H1, PDIA6, PLIN2, NCEH1, NFAT5, TRIM56, IQCJ-SCHIP1, HOMER1, BRD2, INTS6, AKAP13, ABTB2, APP, HIVEP2, EGFR, DNAJA1, MBNL1, GNPDA1, LNPEP, TPM3

Decreased expression (100):
TXNRD1 TMSB10 GAPDH SRGAP1 HSPA5 SLC4A7 EGR1 SLC38A2 RPL35A DLG1 IL1RAPL1 VIM SMURF2 ZMYND8 SEMA3A SRGN TM4SF1 RTN4 GPRC5A ACTG1 RAI1 TMEM41B ITGB1 SCD SERPINE1
FLNB USP34 AHNAK UAP1 FBXO11 MAP1LC3B RASSF8 CCDC91 TSC22D1 MT2A ZFP36L1 UPP1 YBX3 SERPINB1 RAB27B EFNA5 KPNA4 ANTXR2 ARHGAP29 RB1CC1 POM121 TNFRSF10B HMGA1 SBF2 ISG15
GNAS ASAP2 BRAF MT1X SPRED2 TAS2R14 RPS13 GSK3B SEC14L1 PHLDA1 SERPINB9 CFAP299 RPS24 CEP170 NAV2 MYC FOXN2 CDK19 ADGRG6 TRA2B GCLM RIGI ZEB1 SMARCC1 FTL
TTC28 FUS SLC25A36 TMEM123 ALDH7A1 KHDRBS1 ZC3HAV1 ZNF217 MAP4 SINHCAF RPL38 RBM25 PTPRF CMSS1 ANKRD12 MYL12B GNB1 ALDH1A3 TAF1D AVL9 CAPZA1 EPS15 SPRY4 RRAS2 BMERB1

Gene list: Pralsetinib_MIA PaCa-2
Pralsetinib perturbation in MIA PaCa-2 cell line (Tahoe Therapeutics)
